Set: CPC014 ASC 24H-a-1065-10.0
Species: Homo sapiens
Database: Enrichr library LINCS L1000 Chem Pert
Set type: genes differentially expressed after treatment with a drug or compound
Resource: https://clue.io/

Up-regulated or higher (40):
AGO2 AGPAT1 AGRN AMN BTN3A2 CASP6 CCDC33 CCNC CD209 CDV3 CHML COPS8 CST8 CYP1A2 DCP1A EBNA1BP2 F3 GCAT GEMIN4 GP9 GUCY1B1 HAVCR1 ICAM3 IL6ST ITGB5
ITGB6 KIAA0753 LPAL2 MPC2 NPR2 NR0B2 SKP1 SMC1A STK10 TBC1D31 TCF12 UBL4A VCAM1 ZNF821 ZNF83

Down-regulated or lower (71):
ADCY2, ADH5, ADRA1A, AKT1, AMZ2, AP3D1, APBB2, APC2, APOOL, ARHGAP28, ARHGAP35, ASRGL1, BID, BTD, BUB1, CD53, CD55, CHEK1, CHMP6, CHRNG, CILP, CLSTN1, CNOT4, COIL, COLGALT2,
CRY2, CTR9, CYP2D6, DCUN1D4, DFFB, DKC1, DUSP26, EFNB1, EIF2B2, EIF3M, ELAVL4, ERAL1, FLJ42627, GADD45B, GHR, GRN, HEPH, HNRNPL, ITGB3BP, JMJD7, KAT7, MAPK9, MNAT1, NKAPD1, NPBWR2,
NTRK2, NUP133, OGT, PGGT1B, PIK3C2B, POLD4, PPP1R7, PRR16, PRY, RARB, RETREG2, RRP8, SHC1, SNCA, STIMATE, TCP11L1, THAP11, YJU2, ZNHIT2, ZSCAN12, ZYX
